# LJP006 HT29 24H-JW-7-24-1-3.33

Organism: Homo sapiens
Source: Enrichr library LINCS L1000 Chem Pert
Set type: genes differentially expressed after treatment with a drug or compound
Resource: https://clue.io/

Up-regulated or higher (39):
- ADD3 (adducin 3)
- ALDH1A1 (aldehyde dehydrogenase 1 family member A1)
- ARHGAP29 (Rho GTPase activating protein 29)
- BASP1 (brain abundant membrane attached signal protein 1)
- BHLHE40 (basic helix-loop-helix family member e40)
- CD200 (CD200 molecule)
- CDH17 (cadherin 17)
- COLEC12 (collectin subfamily member 12)
- ETV1 (ETS variant transcription factor 1)
- FKBP14 (FKBP prolyl isomerase 14)
- GALC (galactosylceramidase)
- GAS7 (growth arrest specific 7)
- GPR137B (G protein-coupled receptor 137B)
- HEPH (hephaestin)
- ICAM1 (intercellular adhesion molecule 1)
- JUP (junction plakoglobin)
- KCTD12 (potassium channel tetramerization domain containing 12)
- KLK11 (kallikrein related peptidase 11)
- LXN (latexin)
- MCTP1 (multiple C2 and transmembrane domain containing 1)
- MFAP5 (microfibril associated protein 5)
- MX1 (MX dynamin like GTPase 1)
- PLSCR4 (phospholipid scramblase 4)
- PSMB8 (proteasome 20S subunit beta 8)
- QPCT (glutaminyl-peptide cyclotransferase)
- RARRES1 (retinoic acid receptor responder 1)
- RNF128 (ring finger protein 128)
- SCGB1D2 (secretoglobin family 1D member 2)
- SLC16A4 (solute carrier family 16 member 4)
- SLC1A1 (solute carrier family 1 member 1)
- SLC2A3 (solute carrier family 2 member 3)
- SLC4A4 (solute carrier family 4 member 4)
- SNX11 (sorting nexin 11)
- SORBS3 (sorbin and SH3 domain containing 3)
- SOX9 (SRY-box transcription factor 9)
- TSPAN8 (tetraspanin 8)
- ZBTB20 (zinc finger and BTB domain containing 20)
- ZNF292 (zinc finger protein 292)
- ZSCAN18 (zinc finger and SCAN domain containing 18)

Down-regulated or lower (28):
- AMMECR1 (AMMECR nuclear protein 1)
- CCL5 (C-C motif chemokine ligand 5)
- CCNE2 (cyclin E2)
- CDC25B (cell division cycle 25B)
- COL15A1 (collagen type XV alpha 1 chain)
- DHX9 (DExH-box helicase 9)
- DNM1L (dynamin 1L)
- FOSL1 (FOS like 1, AP-1 transcription factor subunit)
- GPM6B (glycoprotein M6B)
- IGHD (immunoglobulin heavy constant delta)
- IGHM (immunoglobulin heavy constant mu)
- IGLJ3 (immunoglobulin lambda joining 3)
- MCM4 (minichromosome maintenance complex component 4)
- MUC4 (mucin 4, cell surface associated)
- NFATC3 (nuclear factor of activated T cells 3)
- NPY1R (neuropeptide Y receptor Y1)
- ORC1 (origin recognition complex subunit 1)
- PCSK6 (proprotein convertase subtilisin/kexin type 6)
- PHLDA1 (pleckstrin homology like domain family A member 1)
- PRDX2 (peroxiredoxin 2)
- PTPN11 (protein tyrosine phosphatase non-receptor type 11)
- RAD51C (RAD51 paralog C)
- RRM1 (ribonucleotide reductase catalytic subunit M1)
- SERPINF1 (serpin family F member 1)
- SGCB (sarcoglycan beta)
- SLC6A8 (solute carrier family 6 member 8)
- SLC7A5 (solute carrier family 7 member 5)
- STIP1 (stress induced phosphoprotein 1)
